Mianserin
Homo sapiens, Enrichr library LINCS L1000 Chem Pert Consensus Sigs

Set type: genes differentially expressed after treatment with a drug or compound
Resource: https://maayanlab.cloud/sigcom-lincs/#/Download

Up-regulated or higher (247):
ACAT1, ACKR3, ACTA2, ACTG2, ADD3, ADSL, ALDH1A2, APBB2, ARHGEF6, ASH2L, ASPN, ATIC, AURKA, BGN, BICC1, C1QTNF3, CALD1, CARMIL1, CASP2, CAST, CAV2, CBR3, CCL11, CCNB2, CD36,
CDCA4, CDH11, CFAP298, CFD, CFDP1, CGGBP1, CHMP6, CHN1, CHPT1, CHST15, CHST2, CIB1, CIRBP, CNN3, COL10A1, COL11A1, COL15A1, COL1A2, COL3A1, COL5A1, COL5A2, CP, CSE1L, CSRP2, CXCL5,
CYBB, CYP1B1, CYP26B1, DAXX, DCHS1, DCN, DDR2, DHCR7, DHRS3, DKK1, DMBT1, DNAJA1, DPYSL2, E2F2, EDNRA, EIF2S3, EIF5A, ELK3, ENPEP, ESD, EXOSC8, F2RL1, FBN1, FCGR3B, FERMT2,
FGB, FGFR2, FGFR3, FKBP5, FLRT2, FN1, FOXO1, FPR1, FTH1, G0S2, GALC, GBP2, GCH1, GJA1, GLUL, GNG11, GOLIM4, GPC3, GPX2, GSTM3, GTF3A, HEPH, HIC2, HLTF, HMGB1,
HNRNPL, HOMER1, HOXC6, HSP90AA1, HSPA8, HSPD1, IDE, IFRD2, IGFBP1, IGFBP5, IKZF1, ITGA6, JAM2, LAMA2, LAMB1, LAP3, LHFPL6, LIMCH1, LMO2, LOX, LOXL2, LXN, LYZ, MAFB, MAGEA12,
MAGEA3, MAGEA6, MAN1C1, METRN, MFAP4, MGP, MIS18A, MMD, MMP10, MMP12, MMP3, MNDA, MRPL18, MUC4, MXRA5, MXRA8, MYBL2, MYLK, NCAPG, NDN, NGRN, NME4, NNMT, NPTX2, NQO2,
NTS, NUDC, NUTF2, OLFML1, OLFML2B, OLFML3, OXA1L, PARP2, PBX1, PCDH17, PCDH9, PCOLCE, PDE1A, PDP1, PFN2, PI3, PIP, PIP5K1B, PKIA, PLAAT3, PLAAT4, PLCG2, PLXDC1, POSTN, PPOX,
PRKD3, PRKRA, PRPS2, PRRX1, PSAT1, PTGIS, RAMP1, RARRES1, RARRES2, RBBP4, RBM34, RDX, REG1A, RFC5, RGS5, RNASET2, RPN2, S100A7, SCUBE2, SDC2, SEMA3C, SHC1, SKAP2, SLC2A5, SLC39A4,
SLC4A1, SLC7A7, SMARCA1, SOD2, SORD, SPAG5, SPARC, SPARCL1, SPC25, SRC, SRM, SULF1, TBL1XR1, TCP1, TFRC, TGM2, THBS2, THY1, TMEM106B, TMEM135, TMEM47, TMEM97, TMT1A, TNFAIP6, TNFSF10,
TPBG, TREM1, TSPAN8, TSPYL5, UAP1, UBE2E3, UBR7, UCP2, UFC1, VCAN, VRK1, WSB2, WTAP, XK, XRCC5, YME1L1, ZNF331, ZNF395, ZNF423, ZNF586, ZNF665, ZSCAN18

Down-regulated or lower (245):
CLDN3, HLA-A, CXCL13, SPRY1, TAC1, MEIS2, PIK3CD, NCBP3, GADD45A, CXCL2, HLF, BEX1, CD59, KRT15, ABCB1, BTG2, CDH19, NSG1, SHROOM2, KRT8, SORBS2, SEC61B, CDK19, IKBKE, FLRT3,
ORMDL2, FHL2, AMACR, GABRP, GALNT6, TVP23B, TM9SF3, TMEM35A, CPA3, LTBR, PRSS8, PRKACB, CDH18, DNAJB14, SIX1, PDLIM2, AMOTL2, TIMP3, SUV39H1, MATN2, HPGDS, NDUFS6, FBN2, PYCARD, EXPH5,
NVL, GPNMB, KRT23, NR1H2, RAD23B, RALGDS, S100A11, COL9A2, ZFP36, MAP4K5, CWH43, CDKN2A, RRBP1, CRYBG1, LYST, CD52, NPR3, BMP7, FAIM2, PLCB1, NFIL3, MTM1, LPXN, MAP2K4, TOX,
IGFBP6, JCHAIN, DENND1B, FIS1, FMO3, RNF43, TMPRSS3, SPEN, SHB, NAV2, ARMCX1, IGFBP2, HSD17B6, FBXO11, CST3, PSMB8, IFITM2, PLXNA2, KRT7, MANSC1, EIF4E, PPP1R13B, COL9A3, MLLT11, FNBP1,
ID4, TRPM3, HLA-F, NMRK1, SFTPA2, HPGD, CTSD, PITPNC1, COBL, MTHFD2L, MAOA, FCER1A, CDS1, CTPS1, TEX10, RAB33A, PHLDA2, TIMP1, ELF5, STMN2, CLU, MTCL1, STK10, RBPMS, RLF,
IFI27, KCNAB1, SOX10, PLP1, APOD, PCP4, GRIA2, ITGA7, PPP1R15A, CSRP1, AGA, PNRC1, DUSP2, CLDN4, EMP1, CXCL12, CCNG2, ADGRL3, STK26, MLPH, CGA, GAPDH, ANO3, RGS1, FRY,
IPO13, XYLT1, ZIC1, CPM, ATXN1, CHI3L1, PTGER4, PON3, HLA-B, ETNK1, CD58, TMEM158, MAMLD1, SMC5, TMEM267, ADAMTS1, ARHGAP22, TLK2, TENM1, SIRT3, REV3L, PAGE4, KDM5D, PLEKHB1, JUN,
EIF1AY, TXN, KRAS, ATP8A1, NEFH, MBOAT2, REEP1, SYT1, C1RL, TMEM255A, GALNT7, HPSE, GNAI1, STK38L, TACSTD2, SNAP25, WFDC2, MAFF, ESR1, FOSB, ATP6V1D, KRT18, BAG3, SERPINE2, TM4SF1,
ATF3, DDX60, PHACTR2, TMEM87A, TIAM1, CRABP2, TSPAN15, MAOB, TARP, NOTCH1, KLK11, STXBP3, MAP7, CDC42EP3, NDP, TPSAB1, PPM1B, NMU, EGR1, TAF15, RASGRP1, CD9, SPINK2, MPPED2, PDGFC,
RNF167, TPSB2, PRUNE2, PHLDA1, SFTPB, SERPINB2, MSLN, DCUN1D4, AZGP1, CAMK2B, SMTN, NDFIP1, DNM3, RPS4Y1, TNFRSF12A, LGALS3BP, ATP1A2, MGST2, PTK2B, RAP1GDS1
